# CPC006 HT115 6H-BRD-K49371609-0.09

Organism: Homo sapiens
Source: Enrichr library LINCS L1000 Chem Pert
Set type: genes differentially expressed after treatment with a drug or compound
Resource: https://clue.io/

Up-regulated or higher (71):
ABI2, AKAP8, ALDH3A2, AMDHD2, ANGPT2, ARHGDIA, ATN1, ATP2B3, ATRX, ATXN2L, C1orf56, CCL17, CCND2, CDK10, CEP68, CLCNKB, CLU, CNOT7, CSNK1A1, DTNA, DUSP6, DYRK3, ENSA, ESF1, FAM234B,
FGA, FUT9, GLO1, GUF1, GYG2, GZMK, HAVCR1, HNRNPA3, HTR3A, HUNK, HUS1, IL13RA1, IL16, ITGB4, ITGB5, JPT2, JUN, KCND3, KLHL27, KLK13, KRT31, LAPTM5, MEAK7, MIA2, MIS18A,
MTCL1, NR0B1, NR0B2, NRXN2, OR10J1, P4HA2, PARD3, PATJ, PCLAF, PGAM1, POU3F2, PPP2R5A, PRY, RPS6KB1, RRP12, SOS2, TBC1D1, TBX10, TDRD3, VIPAS39, YIPF1

Down-regulated or lower (83):
AAK1, AASS, ACAA1, ADA, ADAM22, ADD3, ADH5, ANGPTL2, ANKRD36BP2, AQP1, ARHGAP25, ARRB2, ASGR2, ATG3, ATP8B4, BAD, BATF, BBX, BCAN, BFAR, CA1, CACNA2D2, CACNB1, CADM4, CAT,
CCDC22, CCL22, CCNF, CCT8L2, CCZ1, CD33, CD7, CD86, CDC14B, CDC6, CENPC, CEP131, CHRNG, CMPK1, CNIH1, CPNE3, CYP20A1, DAXX, DDX27, DENR, DNAJC1, DPYD, DSG2, DUS2, DYNLL1,
EML3, EXT1, FGF18, GFPT1, GHRHR, GTF2E2, GTF3A, HCG4, HEMK1, HESX1, HLA-DRA, HSPH1, HTATSF1, ICAM3, KLHL21, KRT10, LIPA, MELK, NAXD, NEDD4L, NRAS, OPLAH, PHKB, PLXNA1, PSMA7,
RAB4A, RNH1, RPL18, SGCB, SLC3A2, SPAG7, STAT5B, ZNF586
